# BRD-K88995397

Organism: Homo sapiens
Source: Harmonizome dataset LINCS L1000 CMAP Chemical Perturbation Consensus Signatures
Set type: small molecule perturbation
Association: gene-small molecule associations by differential expression of gene following small molecule perturbation
Measurement: gene expression by L1000 assay

Increased expression (6):
- MAP7 (microtubule associated protein 7)
- LGALS9 (galectin 9)
- PSMB10 (proteasome 20S subunit beta 10)
- FAIM2 (Fas apoptotic inhibitory molecule 2)
- S100A13 (S100 calcium binding protein A13)
- OXCT1 (3-oxoacid CoA-transferase 1)

Decreased expression (43):
- RPS6 (ribosomal protein S6)
- RPL4 (ribosomal protein L4)
- NACA (nascent polypeptide associated complex subunit alpha)
- RPL22 (ribosomal protein L22)
- RPL24 (ribosomal protein L24)
- RPL3 (ribosomal protein L3)
- RPL8 (ribosomal protein L8)
- RPL18 (ribosomal protein L18)
- RPL11 (ribosomal protein L11)
- RPL28 (ribosomal protein L28)
- RPL12 (ribosomal protein L12)
- RPL13 (ribosomal protein L13)
- RPL6 (ribosomal protein L6)
- RPLP2 (ribosomal protein lateral stalk subunit P2)
- RPS16 (ribosomal protein S16)
- RPL36AL (ribosomal protein L36a like)
- RPS2 (ribosomal protein S2)
- RPL38 (ribosomal protein L38)
- RPS3 (ribosomal protein S3)
- RPL29 (ribosomal protein L29)
- RPL17 (ribosomal protein L17)
- RPL14 (ribosomal protein L14)
- RPL13A (ribosomal protein L13a)
- RPL21 (ribosomal protein L21)
- RPS8 (ribosomal protein S8)
- RPL5 (ribosomal protein L5)
- RPL10A (ribosomal protein L10a)
- RACK1 (receptor for activated C kinase 1)
- RPS13 (ribosomal protein S13)
- RPL19 (ribosomal protein L19)
- RPS24 (ribosomal protein S24)
- EEF1B2 (eukaryotic translation elongation factor 1 beta 2)
- CD93 (CD93 molecule)
- TPT1 (tumor protein, translationally-controlled 1)
- RPSA (ribosomal protein SA)
- RPL35A (ribosomal protein L35a)
- BTF3 (basic transcription factor 3)
- RPL30 (ribosomal protein L30)
- UBA52 (ubiquitin A-52 residue ribosomal protein fusion product 1)
- EEF1A1 (eukaryotic translation elongation factor 1 alpha 1)
- RPS14 (ribosomal protein S14)
- RPS20 (ribosomal protein S20)
- OR2S2 (olfactory receptor family 2 subfamily S member 2)
